Set: Transcript Isoform Putative Motif GSE115451 1
Species: Mus musculus
Database: Enrichr library RNAseq Automatic GEO Signatures Mouse
Study: GSE115451
Set type: genes differentially expressed between conditions of a GEO RNA-seq study

Up-regulated or higher (250):
Dtx2, Abca5, Ctdsp2, Ephb3, Pcdh19, Moxd1, Serpina3i, Fam20a, Serpinb1a, Aldh1a2, Pld5, Card10, Zfp423, Neurl1a, Chl1, Pcdhgc3, Kifap3, Slc9a1, Zfhx4, Gpnmb, Pltp, Mcub, Hpgd, Slc27a3, Meis1,
Igf2, Hsf4, Abl1, D630045J12Rik, Tns2, Cdkn1c, Homer2, Twist1, Cd82, Nckap5, Kctd12, Gm7162, Fat4, Fzd4, Ptprs, Elfn1, Grn, Nkx6-1, Dtx4, Osr2, Iqce, Shisa2, Ntng1, Sulf2, Map3k14,
Ptgr3, Bcl3, Socs1, Cpne8, P3h2, Arfgap1, Dab2, Ctxnd1, Ehbp1, Adora2b, Galnt10, Irx1, Grem1, Gxylt2, Igf2r, Arap1, Scn3b, Gcnt1, Setbp1, Cd34, Tpcn1, C2cd4a, Plxdc2, Arvcf, Tln2,
Pcdhga8, Phactr2, Abca8b, Slc6a9, Gorab, Arhgdib, Fmnl1, Csad, Mocs1, Tesc, Arsi, Snai2, Tfdp2, Bcl11b, Tmem119, Nhs, Mbtps1, Ncoa3, Sash1, Snx33, Fzd2, Efhd1, Adgrg6, Adamtsl4, Itm2a,
Col11a1, Mest, Tshz1, Plekhh3, Camk2a, Zeb2, Smad1, Gpc6, Igsf10, Ap3s1, Ca10, Medag, Dnai4, Elapor2, Sbsn, Eeig2, Relb, Cdh26, 1700020L24Rik, Mmp28, Tmem150a, Slc44a5, Prelp, Foxp2, Kctd15,
Plxna2, Cdon, Stat1, Abca7, Cxcl14, Lrp1, Pip5k1c, Tcf7, Zfp36l1, Wnt5a, Fgf18, Arhgap24, Dnhd1, Col20a1, Lgr5, Oaf, Hip1, Man2b1, Clmp, Atp10a, Twist2, Tgfbi, Nell2, Vsig10l, Ass1,
Ptprd, Bnc1, Aqp5, Adgrl3, Tcf7l1, Pear1, Bnc2, Akap6, Slc26a2, Pgrmc2, Rarg, Lgals9, Krt90, Timp2, Tent5a, Pitpnc1, Has1, Ankrd44, Prdm11, Afap1, Mpped2, Nfia, Tbc1d2b, Lamb2, Sema3d,
Pkdcc, Dse, Hoxc8, Wnt2, Mapre2, Fto, Lhfpl2, Sox2, Dcn, Mylk3, Xpnpep2, Trim7, Glt8d2, Efemp1, Il1rn, Ephb2, Cd248, Slc29a3, Vwc2, Dzip1, Snta1, Nynrin, Rbms2, Sh3rf3, Pcolce,
Klhl30, Psd3, Anks1, Neo1, Atp10d, Bscl2, Chst12, Dagla, Syt13, Cfap410, AI464131, Crtap, Prph, Ildr2, Poglut3, Nfib, Crtc1, Ephb6, Fam217b, Masp1, Osr1, Itga9, Ahr, Hecw2, Pik3r3,
Cavin3, Pofut1, Dapk1, Pi16, Rnf24, Nid2, Col12a1, Loxl1, Pccb, Zfp503, Sgsm2, Ctsk, Draxin, Slc22a3, Rnf150, Pik3r1, Adamts1, Fkbp9, Mef2c, Gas1, Nfatc4, Slco2a1, Isl1, Gamt, Pcdh9

Down-regulated or lower (250):
Gpr137c, Homer1, Plekhh1, Hip1r, Npy2r, Arpp21, Cobl, Fnbp1l, Rnf144b, Pmm1, Ascl1, Tmod2, Malt1, Rgs5, Tbx2, Slc6a6, Exoc6, Slc22a23, Negr1, Lin37, Lipk, Lancl3, Msi1, Herc3, Katnbl1,
Stac, Kif1a, Fam177a2, Camk2d, Sowahc, Foxd1, Itprid1, Aadat, Armcx1, Sinhcaf, Acp6, Sox21, Gna14, Tacr1, Cdh6, Tmem200a, Necab1, Noct, Cdsn, Syk, Gmnn, Lmbrd2, Gucy1b1, Lrrfip1, Bmp2k,
Pls1, Kif5c, Lrp4, Agpat4, Ldaf1, Tspan13, Ap1s2, Pdgfb, Pam, Cdc14a, Rb1, Armcx6, Elavl4, Sgcz, Tom1l1, Ppp2r5e, Chml, Spats2l, Ppat, Msc, Atf7ip2, Tmem64, Gnpnat1, Gng2, Nrarp,
Kpna7, Rtl4, Swap70, Usp9x, Calm1, Sorbs1, Ccdc194, Nmt2, Ccdc136, Rbp1, Abtb2, Tmem47, Nectin3, Rtn1, Prag1, Mobp, Rai14, Btn1a1, Slc35f1, Sel1l3, Hdac6, Zswim5, Cadm1, Raph1, Rtn3,
Unc5d, Rictor, Slco5a1, Apbb1ip, Itpr2, Pik3cb, Lratd1, Trpc5, Nol4, Picalm, Rgs7bp, Shisa8, Aldh1a7, Ccdc43, Pkp2, Pcdh17, Pcyt1b, Insm1, Rgs2, Ica1, 2810025M15Rik, Iqgap2, Mycl, Larp1b, Cyb5r1,
Upp1, Cdc40, Phtf2, GM17732, Gdpd1, AA414768, Ddc, Satb1, Sox13, Map7d2, 4930519F16Rik, Asns, Clock, Ap1s3, Limk2, Prox1, Foxg1, Rps6ka5, Podxl, B4galnt3, Aig1, Stambpl1, Spata13, Dennd11, Hey2,
Paqr9, Adap1, Spink10, Shroom2, Tspan12, Slco4c1, Hhex, Grm8, Chchd10, Pgm1, Dixdc1, Sgo2a, Chic1, Edn1, Gm10046, Optn, Ugt8a, Dmd, Nusap1, Rnf19a, Nnat, Tshr, Gas2l3, Gm4735, Uchl1,
Golph3l, Rftn1, Nefl, Ptprz1, Celf4, Lrrn1, Ankrd28, Limch1, Mapk10, Larp4b, Crmp1, Dbndd2, Kcnk13, Gldc, Crisp1, Fzd6, Lpar6, Lix1, Stard5, Mllt3, Glb1l2, Plcb1, Nalcn, Shroom3, Npas2,
Cyyr1, Ceacam1, Eps15, Cxadr, Fam91a1, Cenpf, Alg13, Pfkp, Dll1, E2f5, Hap1, Adam22, Snrpn, Fzd5, Gad2, Trim43c, Sdr42e2, Nmnat2, Phf21b, Crym, Tspan7, Epb41l4a, Gja5, Epop, Acot1,
Pip5k1b, Adipor2, Slco1a5, Zfp41, Xtbd1, Armcx4, Abhd6, Mpzl1, Tmeff1, Cryz, Ncoa7, Tmc7, Fzd3, Celsr2, Fam110c, Lama1, Strip2, Entpd1, Mcam, Unc13b, Spry4, Adcy1, Tbc1d1, Gabra2, Smg7
